# Crizotinib (hydrochloride)_CFPAC-1

Organism: Homo sapiens
Source: Harmonizome dataset Tahoe Therapeutics Tahoe 100M Perturbation Atlas
Set type: drug perturbation
Association: gene-drug perturbation associations by differential expression of gene following drug perturbation
Measurement: gene expression by RNA-seq

Crizotinib (hydrochloride) perturbation in CFPAC-1 cell line (Tahoe Therapeutics)

Increased expression (100):
- PPP1R15A (protein phosphatase 1 regulatory subunit 15A)
- VIM (vimentin)
- SPTBN1 (spectrin beta, non-erythrocytic 1)
- TSC22D2 (TSC22 domain family member 2)
- HNRNPA1 (heterogeneous nuclear ribonucleoprotein A1)
- MYH9 (myosin heavy chain 9)
- HSP90AB1 (heat shock protein 90 alpha family class B member 1)
- APLP2 (amyloid beta precursor like protein 2)
- FTH1 (ferritin heavy chain 1)
- FLNA (filamin A)
- PABPC1 (poly(A) binding protein cytoplasmic 1)
- HNRNPU (heterogeneous nuclear ribonucleoprotein U)
- SPAG9 (sperm associated antigen 9)
- AKAP12 (A-kinase anchoring protein 12)
- KRT18 (keratin 18)
- HILPDA (hypoxia inducible lipid droplet associated)
- VEGFA (vascular endothelial growth factor A)
- DDIT4 (DNA damage inducible transcript 4)
- EZR (ezrin)
- CCNY (cyclin Y)
- NAMPT (nicotinamide phosphoribosyltransferase)
- CALR (calreticulin)
- FAM13A (family with sequence similarity 13 member A)
- RBPJ (recombination signal binding protein for immunoglobulin kappa J region)
- CANX (calnexin)
- G0S2 (G0/G1 switch 2)
- FLNB (filamin B)
- GRB10 (growth factor receptor bound protein 10)
- ATF4 (activating transcription factor 4)
- BHLHE40 (basic helix-loop-helix family member e40)
- YTHDC1 (YTH N6-methyladenosine RNA binding protein C1)
- TMSB4X (thymosin beta 4 X-linked)
- KDM3A (lysine demethylase 3A)
- CIB1 (calcium and integrin binding 1)
- APP (amyloid beta precursor protein)
- NUP58 (nucleoporin 58)
- ARRDC3 (arrestin domain containing 3)
- CASC3 (CASC3 exon junction complex subunit)
- NPM1 (nucleophosmin 1)
- TNIP1 (TNFAIP3 interacting protein 1)
- MATR3 (matrin 3)
- USP3 (ubiquitin specific peptidase 3)
- IGFBP3 (insulin like growth factor binding protein 3)
- MEF2A (myocyte enhancer factor 2A)
- RAP2B (RAP2B, member of RAS oncogene family)
- PCBP2 (poly(rC) binding protein 2)
- DIAPH1 (diaphanous related formin 1)
- PLAU (plasminogen activator, urokinase)
- RSRC2 (arginine and serine rich coiled-coil 2)
- YME1L1 (YME1 like 1 ATPase)
- ADAM9 (ADAM metallopeptidase domain 9)
- SLC2A1 (solute carrier family 2 member 1)
- GARS1 (glycyl-tRNA synthetase 1)
- BTAF1 (B-TFIID TATA-box binding protein associated factor 1)
- CCNL1 (cyclin L1)
- ANXA1 (annexin A1)
- COPA (coat protein complex I subunit alpha)
- YBX1 (Y-box binding protein 1)
- TOP1 (DNA topoisomerase I)
- EEF1G (eukaryotic translation elongation factor 1 gamma)
- ITPRID2 (ITPR interacting domain containing 2)
- ACIN1 (apoptotic chromatin condensation inducer 1)
- MYO5B (myosin VB)
- OGA (O-GlcNAcase)
- ABI1 (abl interactor 1)
- FNBP1L (formin binding protein 1 like)
- EEF2 (eukaryotic translation elongation factor 2)
- RPL4 (ribosomal protein L4)
- RAB8B (RAB8B, member RAS oncogene family)
- BRD2 (bromodomain containing 2)
- RPS4X (ribosomal protein S4 X-linked)
- PNN (pinin, desmosome associated protein)
- DHX15 (DEAH-box helicase 15)
- RNF149 (ring finger protein 149)
- PDIA4 (protein disulfide isomerase family A member 4)
- MYO1B (myosin IB)
- ACTN4 (actinin alpha 4)
- HOOK2 (hook microtubule tethering protein 2)
- RIOK3 (RIO kinase 3)
- KLF6 (KLF transcription factor 6)
- IRF6 (interferon regulatory factor 6)
- KIRREL1 (kirre like nephrin family adhesion molecule 1)
- ARHGEF2 (Rho/Rac guanine nucleotide exchange factor 2)
- HSPA8 (heat shock protein family A (Hsp70) member 8)
- PTPN12 (protein tyrosine phosphatase non-receptor type 12)
- NPTN (neuroplastin)
- HDGF (heparin binding growth factor)
- CTNND1 (catenin delta 1)
- UBA6 (ubiquitin like modifier activating enzyme 6)
- SMG7 (SMG7 nonsense mediated mRNA decay factor)
- SUPT5H (SPT5 homolog, DSIF elongation factor subunit)
- FXR1 (FMR1 autosomal homolog 1)
- NFE2L1 (NFE2 like bZIP transcription factor 1)
- IRS2 (insulin receptor substrate 2)
- ELL2 (elongation factor for RNA polymerase II 2)
- FOS (Fos proto-oncogene, AP-1 transcription factor subunit)
- CAPZA2 (capping actin protein of muscle Z-line subunit alpha 2)
- EIF4G1 (eukaryotic translation initiation factor 4 gamma 1)
- SPCS2 (signal peptidase complex subunit 2)
- EGLN1 (egl-9 family hypoxia inducible factor 1)

Decreased expression (100):
- GAPDH (glyceraldehyde-3-phosphate dehydrogenase)
- HLA-B (major histocompatibility complex, class I, B)
- CP (ceruloplasmin)
- TPT1 (tumor protein, translationally-controlled 1)
- MMP7 (matrix metallopeptidase 7)
- APOL1 (apolipoprotein L1)
- MT2A (metallothionein 2A)
- B2M (beta-2-microglobulin)
- IFI27 (interferon alpha inducible protein 27)
- ASPH (aspartate beta-hydroxylase)
- TM4SF1 (transmembrane 4 L six family member 1)
- ACTG1 (actin gamma 1)
- RPL35A (ribosomal protein L35a)
- ISG15 (ISG15 ubiquitin like modifier)
- PARP14 (poly(ADP-ribose) polymerase family member 14)
- EFNA5 (ephrin A5)
- MAML2 (mastermind like transcriptional coactivator 2)
- RPL34 (ribosomal protein L34)
- NDRG1 (N-myc downstream regulated 1)
- SAMD4A (sterile alpha motif domain containing 4A)
- PATJ (PATJ crumbs cell polarity complex component)
- ITGA2 (integrin subunit alpha 2)
- STAT1 (signal transducer and activator of transcription 1)
- RPS29 (ribosomal protein S29)
- RAD51B (RAD51 paralog B)
- PITPNC1 (phosphatidylinositol transfer protein cytoplasmic 1)
- ATP1B1 (ATPase Na+/K+ transporting subunit beta 1)
- SP100 (SP100 nuclear body protein)
- S100A10 (S100 calcium binding protein A10)
- IFI6 (interferon alpha inducible protein 6)
- RPS8 (ribosomal protein S8)
- ERO1A (endoplasmic reticulum oxidoreductase 1 alpha)
- IFIT3 (interferon induced protein with tetratricopeptide repeats 3)
- RPS24 (ribosomal protein S24)
- CD2AP (CD2 associated protein)
- PLAT (plasminogen activator, tissue type)
- MX2 (MX dynamin like GTPase 2)
- SPATS2L (spermatogenesis associated serine rich 2 like)
- LPP (LIM domain containing preferred translocation partner in lipoma)
- POTEF (POTE ankyrin domain family member F)
- RPS21 (ribosomal protein S21)
- NABP1 (nucleic acid binding protein 1)
- ENO1 (enolase 1)
- DCBLD2 (discoidin, CUB and LCCL domain containing 2)
- RPLP1 (ribosomal protein lateral stalk subunit P1)
- CALM2 (calmodulin 2)
- ZBTB20 (zinc finger and BTB domain containing 20)
- STAT3 (signal transducer and activator of transcription 3)
- OSMR (oncostatin M receptor)
- CSTB (cystatin B)
- DSG2 (desmoglein 2)
- FUT8 (fucosyltransferase 8)
- LCN2 (lipocalin 2)
- EHBP1 (EH domain binding protein 1)
- ZSWIM6 (zinc finger SWIM-type containing 6)
- TMSB10 (thymosin beta 10)
- RNF213 (ring finger protein 213)
- NT5C2 (5'-nucleotidase, cytosolic II)
- BPTF (bromodomain PHD finger transcription factor)
- PRKCA (protein kinase C alpha)
- PMP22 (peripheral myelin protein 22)
- RPL37A (ribosomal protein L37a)
- DOCK5 (dedicator of cytokinesis 5)
- TBC1D22A (TBC1 domain family member 22A)
- IFI16 (interferon gamma inducible protein 16)
- SLC38A1 (solute carrier family 38 member 1)
- GCC2 (GRIP and coiled-coil domain containing 2)
- GBE1 (1,4-alpha-glucan branching enzyme 1)
- RPL31 (ribosomal protein L31)
- EXT1 (exostosin glycosyltransferase 1)
- NUMB (NUMB endocytic adaptor protein)
- PCDH7 (protocadherin 7)
- DST (dystonin)
- S100A6 (S100 calcium binding protein A6)
- AGAP1 (ArfGAP with GTPase domain, ankyrin repeat and PH domain 1)
- ANXA2 (annexin A2)
- RPL9 (ribosomal protein L9)
- SMYD3 (SET and MYND domain containing 3)
- ANXA4 (annexin A4)
- EGR1 (early growth response 1)
- MT1E (metallothionein 1E)
- SERPINB1 (serpin family B member 1)
- ALCAM (activated leukocyte cell adhesion molecule)
- P4HA1 (prolyl 4-hydroxylase subunit alpha 1)
- ASH1L (ASH1 like histone lysine methyltransferase)
- TANC2 (tetratricopeptide repeat, ankyrin repeat and coiled-coil containing 2)
- MUC4 (mucin 4, cell surface associated)
- EIF2AK2 (eukaryotic translation initiation factor 2 alpha kinase 2)
- DDX60L (DExD/H-box 60 like)
- ST8SIA6 (ST8 alpha-N-acetyl-neuraminide alpha-2,8-sialyltransferase 6)
- RIGI (RNA sensor RIG-I)
- ANKRD1 (ankyrin repeat domain 1)
- ZMYND8 (zinc finger MYND-type containing 8)
- ARHGAP5 (Rho GTPase activating protein 5)
- IFIT2 (interferon induced protein with tetratricopeptide repeats 2)
- MX1 (MX dynamin like GTPase 1)
- BRIP1 (BRCA1 interacting DNA helicase 1)
- ATXN1 (ataxin 1)
- RRBP1 (ribosome binding protein 1)
- COXFA4L3 (cytochrome c oxidase associated subunit FA4L3)
